Organism: Homo sapiens
Source: Enrichr library LINCS L1000 Chem Pert
Set type: genes differentially expressed after treatment with a drug or compound
Resource: https://clue.io/

Up-regulated or higher (43):
ABCA8, ATP9A, BCAS1, CARMIL1, CCND2, CLMN, COLEC12, COMP, CXCL12, CYP1A1, DAPK1, EPS8, GADD45B, HOXC6, ITM2A, KRT7, MARCKS, MFAP5, MPDZ, MT1M, MTUS1, MXRA5, MYO1D, NFIB, NRN1,
PAN2, PEG3, PLAU, PLCB4, PLS3, RPS4Y1, STIMATE, SYNE3, TJP2, TMEM47, TNFAIP2, TNFRSF21, TNS3, TPPP3, VCAM1, WDR7, ZDHHC11, ZSCAN18

Down-regulated or lower (27):
- ALCAM (activated leukocyte cell adhesion molecule)
- ALDH1A2 (aldehyde dehydrogenase 1 family member A2)
- C4BPA (complement component 4 binding protein alpha)
- CA12 (carbonic anhydrase 12)
- CD24 (CD24 molecule)
- CDC25A (cell division cycle 25A)
- CSTA (cystatin A)
- CXCR4 (C-X-C motif chemokine receptor 4)
- DDIT4 (DNA damage inducible transcript 4)
- FGG (fibrinogen gamma chain)
- FHL1 (four and a half LIM domains 1)
- GPC3 (glypican 3)
- GSTM3 (glutathione S-transferase mu 3)
- IL13RA2 (interleukin 13 receptor subunit alpha 2)
- IL7R (interleukin 7 receptor)
- LPL (lipoprotein lipase)
- NAT1 (N-acetyltransferase 1)
- ODC1 (ornithine decarboxylase 1)
- ORM1 (orosomucoid 1)
- RGS4 (regulator of G protein signaling 4)
- SLPI (secretory leukocyte peptidase inhibitor)
- SPP1 (secreted phosphoprotein 1)
- STAT3 (signal transducer and activator of transcription 3)
- STK17A (serine/threonine kinase 17a)
- STK26 (serine/threonine kinase 26)
- WFDC2 (WAP four-disulfide core domain 2)
- XIST (X inactive specific transcript)

Gene list: LJP006 PC3 24H-MK-2206-0.12
